# CPC003 HCC515 24H-clocortolone pivalate-10.0

Organism: Homo sapiens
Source: Enrichr library LINCS L1000 Chem Pert
Set type: genes differentially expressed after treatment with a drug or compound
Resource: https://clue.io/

Up-regulated or higher (65):
- ADCY9 (adenylate cyclase 9)
- ADRA2B (adrenoceptor alpha 2B)
- ALDH1A3 (aldehyde dehydrogenase 1 family member A3)
- AOX1 (aldehyde oxidase 1)
- APEH (acylaminoacyl-peptide hydrolase)
- APOBEC3A (apolipoprotein B mRNA editing enzyme catalytic subunit 3A)
- APOBEC3B (apolipoprotein B mRNA editing enzyme catalytic subunit 3B)
- ARFIP1 (ARF interacting protein 1)
- ARID5B (AT-rich interaction domain 5B)
- ASGR2 (asialoglycoprotein receptor 2)
- ASMTL (acetylserotonin O-methyltransferase like)
- ATP2B1 (ATPase plasma membrane Ca2+ transporting 1)
- ATP5PF (ATP synthase peripheral stalk subunit F6)
- BCAP29 (B cell receptor associated protein 29)
- BCL6 (BCL6 transcription repressor)
- BEX4 (brain expressed X-linked 4)
- BTBD2 (BTB domain containing 2)
- C11orf71 (chromosome 11 open reading frame 71)
- CACNG4 (calcium voltage-gated channel auxiliary subunit gamma 4)
- CACNG5 (calcium voltage-gated channel auxiliary subunit gamma 5)
- CCDC91 (coiled-coil domain containing 91)
- CD6 (CD6 molecule)
- CDC14A (cell division cycle 14A)
- CEP290 (centrosomal protein 290)
- CHRNA3 (cholinergic receptor nicotinic alpha 3 subunit)
- CLSTN3 (calsyntenin 3)
- CNOT3 (CCR4-NOT transcription complex subunit 3)
- CNOT8 (CCR4-NOT transcription complex subunit 8)
- COL4A6 (collagen type IV alpha 6 chain)
- CPSF7 (cleavage and polyadenylation specific factor 7)
- CRTAP (cartilage associated protein)
- CTTN (cortactin)
- CYP1A2 (cytochrome P450 family 1 subfamily A member 2)
- CYP2C9 (cytochrome P450 family 2 subfamily C member 9)
- CYTH1 (cytohesin 1)
- DNAJA2 (DnaJ heat shock protein family (Hsp40) member A2)
- DNAJC6 (DnaJ heat shock protein family (Hsp40) member C6)
- ELL2 (elongation factor for RNA polymerase II 2)
- FBXL12 (F-box and leucine rich repeat protein 12)
- GALR2 (galanin receptor 2)
- GH1 (growth hormone 1)
- GM2A (ganglioside GM2 activator)
- GNAT1 (G protein subunit alpha transducin 1)
- GNL3L (G protein nucleolar 3 like)
- GSTM1 (glutathione S-transferase mu 1)
- IFRD2 (interferon related developmental regulator 2)
- IGHA1 (immunoglobulin heavy constant alpha 1)
- IGSF3 (immunoglobulin superfamily member 3)
- INF2 (inverted formin 2)
- ING1 (inhibitor of growth family member 1)
- LAP3 (leucine aminopeptidase 3)
- LGI1 (leucine rich glioma inactivated 1)
- MAMLD1 (mastermind like domain containing 1)
- MAPKBP1 (mitogen-activated protein kinase binding protein 1)
- MTCL2 (microtubule crosslinking factor 2)
- PPP1R17 (protein phosphatase 1 regulatory subunit 17)
- PRCP (prolylcarboxypeptidase)
- PRDX1 (peroxiredoxin 1)
- PUS7L (pseudouridine synthase 7 like)
- RAP1GAP (RAP1 GTPase activating protein)
- SMNDC1 (survival motor neuron domain containing 1)
- TIPARP (TCDD inducible poly(ADP-ribose) polymerase)
- TMEM161A (transmembrane protein 161A)
- TRIM13 (tripartite motif containing 13)
- WIPF2 (WAS/WASL interacting protein family member 2)

Down-regulated or lower (114):
ABCA5, ABCA6, ACTN2, ADCK2, ADGRA2, ADK, AFF1, AGPAT4, AKR1B1, ALDH3A1, AMACR, AMIGO2, ANO2, ARHGAP35, ARHGDIB, ASB1, ATP2B3, ATP6V0A1, BHLHE40, BOP1, C6orf62, CA14, CACYBP, CALU, CAPZB,
CARMIL1, CD207, CD84, CFHR4, CHRNA4, CHRNA6, CLEC11A, CMAS, COCH, COL10A1, COL11A1, CPNE6, CREM, CTTN, CYLD, DCAF8, DEGS1, DIMT1, DKC1, DNAH17, DNAJC12, DNAJC4, DOCK6, DPYD, DRD4,
DSCR4, DTX2, DTX3, DYNLT3, EHD3, EVX1, FAM120A, FAM149B1, FDFT1, FMO5, FOLH1, FUBP1, GOLGA2, GPATCH3, GPR161, GPRASP3, GYG2, H2AC11, H2AC8, HHEX, HNRNPL, IFRD1, IL20RA, LAMA1, LHX1,
LINC00574, LLPH, LMAN1, LYRM1, LYST, MVB12B, NOS3, NOSIP, NOX4, NPR2, NR3C1, OXCT1, PAFAH1B3, PIGB, PPP1R14B, PRB1, PRDX6, PROS1, PRR14L, PSPN, PTGS1, PTPN1, RAB3GAP1, RAC2, RGS9,
SATB1, SH3BP5, SIGLEC8, SLC37A4, SPICE1, ST6GALNAC2, STAMBP, TCERG1, TFAP2A, TRAPPC6A, USP19, ZC2HC1C, ZZEF1, ZZZ3
